GPR156 knockdown 96h MCF7
Homo sapiens, Enrichr library L1000 Kinase and GPCR Perturbations

Set type: genes differentially expressed after knockdown, knockout, mutation or overexpression of the named gene
Resource: https://clue.io/

Up-regulated or higher (300):
AAGAB, ABCA6, ABHD18, ABL2, ACOT11, ACTR5, ADCY7, ADD1, ADD2, AGPAT4, AKAP10, AKAP8L, ALDH1L1, AMELX, ANKRD36BP2, ANKS1B, AP1AR, AP2A2, AP4E1, APOBEC1, APOE, AQP2, ARFIP1, ARHGAP12, ATP1B4,
AVPR1B, B4GALT3, BCL2L11, BCO1, BLVRB, BPNT1, BRINP2, C1GALT1, C1orf159, C3orf36, CA5A, CABP5, CACNA1B, CACNG2, CALM2, CBFA2T3, CCDC90B, CCDC93, CCR6, CD55, CDC14B, CDC27, CDK7, CDKN2A, CEBPZ,
CEP350, CFAP46, CFL1, CHD2, CHST12, CLPX, CMKLR2, CNOT4, CNTNAP3B, COA1, COL8A2, COPG2IT1, CRACDL, CRYGC, CSF3, CSNK2A1, CSTB, CTAGE1, CTAGE9, CUL4B, CXCL2, CXCL3, CYFIP1, CYP19A1, CYP2U1,
CYTH1, DDB1, DDIT3, DDR1, DKFZP547G183, DMXL2, DNAH9, DNAJC28, DOC2A, DRD2, DRICH1, DUSP4, E2F3, EFNA2, EIF1, EN1, EPHA5, ERCC8, EXOC5, EXOSC1, F9, FAM120A, FAM182A, FAM193A, FAM224A,
FAM66D, FBXW10B, FEZF2, FGF8, FLAD1, FLJ11292, FOXB1, FOXP3, FRMPD4, FRS2, GAK, GCC2, GCLC, GFOD1, GGA2, GLRA3, GMEB1, GP6, GPR39, GPR85, GSPT1, H1-0, H2BC17, H4C6, HCRTR1,
HDAC11, HDLBP, HECW1, HEPH, HES2, HIPK2, HKDC1, HLA-DOA, HOXA6, HRH2, HSD3B1, HTN3, IFNA16, IKZF5, IL6, ILRUN, IRGC, ITGAM, KCNA4, KCNE1, KCNG2, KCNJ6, KCNK2, KCNV1, KIAA1654,
KIF25, KLF12, KLF3-AS1, KLHL21, KLK15, KRABD4, KRTAP1-1, KRTAP9-9, LILRA4, LIMS2, LIN7B, LINC00260, LOC100127886, LOC100131510, LOC157562, LOC400084, LUM, LZTS1, MAGIX, MAP2K4, MAP7D3, MAST1, MAU2, MBTD1, MCTP1,
MED18, MIIP, MLLT10, MMP27, MRAS, MTAP, MTMR7, MYH3, MYO10, NAG18, NARS2, NECAB2, NECAB3, NFIC, NPY6RP, NUCB2, NUDT2, NUMB, NUP62CL, OPRD1, OR12D3, OR2B6, OR7E24, PCDHA6, PCDHGA11,
PDE8A, PGGT1B, PHF21A, PICALM, PILRA, PIWIL2, PLEKHA1, PLXNB3, PPARA, PPEF2, PPP2R5A, PPP4C, PPP4R2, PRDM4, QSER1, QTMAN, RABL3, RAD17, RAG1, RB1CC1, RBMY2FP, REPS1, RNF113A, RPL23AP7, RPL32,
RPL35A, RPL7, RPP30, RPS19, RRAGB, RSPH6A, RSU1, RUFY1, RUNDC3A, RYR2, SCML1, SEPTIN4, SGCA, SH3PXD2A, SHC3, SIL1, SLC24A1, SLC38A10, SLC49A3, SLC4A1AP, SLC6A6, SMC5, SMIM14, SNAPC3, SNCA,
SNHG32, SOD1, SP4, SPAM1, SQOR, SRI, SSTR4, SUPT7L, TAC3, TAS2R9, TCAF1, TCF12, TFB1M, TFR2, THRA, THSD7A, TIPARP, TMEM156, TMEM38B, TRBV10-2, TRIM33, TRPC6, TRRAP, TSGA10, TSLIG2,
UBA3, UBXN7, UCP1, UNC119, URGCP, USP34, VPS53, WASF3, WDR55, WNK1, XIAP, XRCC6, XYLB, ZBTB7A, ZDHHC17, ZNF157, ZNF224, ZNF274, ZNF286A, ZNF33B, ZNF37BP, ZNF480, ZNF510, ZNF518A, ZNF76

Down-regulated or lower (300):
RNF126 TLX3 SLC6A2 PPP2R3C EPHA1 ADGRB2 NEK2 COX10 NEDD9 MTG1 PRSS3 CACNG5 PRKCH MCM3AP-AS1 NXPH4 PGK2 PAOX BTBD2 DSCC1 NOL4 SNRNP27 CYB5R3 QPCTL PGRMC1 MCMBP
MEX3D YIPF1 NFE2L2 TBC1D13 BRME1 ZNF16 KDM8 HYAL2 EPM2AIP1 UTP14C ZP2 ICOSLG ELP6 GDAP1L1 KCNJ9 MYBBP1A YTHDF1 EIF3F RABIF SMARCD2 MYEF2 NT5DC2 NUDT7 FGA NYX
ZFC3H1 LILRP2 POLR2D STARD5 GABRB2 NOL3 SKP2 PLEKHM2 TNFSF12 GNG13 RBX1 CNMD PI4KB GID8 KIF4A OAZ2 HS3ST3B1 SAA3P CCKAR OPRL1 CLN5 YBX1 ADAM29 SLC38A12 ME2
NDFIP1 DHX29 SYNGR4 DGKI ANGPTL7 GRIP1 PHF7 SC5D FASTK AGK TMEM106C CNNM2 PRRG4 DGKQ MGAT2 SERPING1 FEN1 DUSP26 PCIF1 GMFG RFPL2 ANP32A RAD51 DCTN4 RTL10
IFT22 TYW2 CCZ1B GSDMD LTA TOR1AIP1 EGLN1 MBD3 PCID2 SUMO2 STK16 KIF11 VPS33A TMEM121 MED16 RPS28 GNAT1 DHX30 HMGA2 CDC6 SPHK2 CUTA YBX2 MLST8 FOXN1
VAMP7 TNFRSF9 RBM15B PCM1 BFSP2 NUP85 CNOT1 ALG12 ETFB PSRC1 KRT33A TPO TIMELESS LPAR1 TP53AIP1 YIF1B PAGR1 PCDHGB5 ZNF3 RARB TRIM10 AUNIP RTEL1 SPAG5 AKAP7
PIP4K2B THYN1 HOXD10 PSPN RHBDL1 RFC5 UBR4 FEV CYP1A2 PCYT1B MIR600HG ABT1 PIGH C1orf174 NR2C1 SLC2A9 RCE1 DGCR8 SMIM7 SPTAN1 WNT16 PRMT8 LY6G6E SLC24A2 GABARAPL3
DMC1 FOXE1 HAUS5 SMUG1 ALOX12P2 AGFG2 YY2 IL21 CENPO GJB5 CHAF1A DOHH PLEKHG6 CDX4 SIX5 MUC3A UBE2C SHMT1 SLC19A4P CYLC2 RNH1 TLE5 ADAM30 PCSK2 KRT24
POU3F3 CDC25A MST1L ACTR1B KNOP1 DNAJC11 ELK4 HOXD12 H3C3 ITGAE POLR2E BACE2 NACA4P SUMO1 FOXN3 BCAP29 RWDD2B PACSIN3 AREL1 STMN4 RBBP9 CDCA3 DNAH2 GIT2 RBFOX2
EEF1G ZBTB7B H2BC13 MYCBP MVB12B REEP5 DHRS7 PASK OPRM1 TRAIP ASF1B PBOV1 CCAR2 WDR4 POLD1 TSHR NCAPH2 MEGF9 SVIL RPRD1A LOC100287590 DUSP3 CHRDL1 EIF2AK2 ECHDC3
PDIA6 DHFR TMEM222 DAG1 GAPDH ADCY3 PTPRN NOL9 GLE1 KIF15 PON3 AGMAT TBC1D31 SIRPB1 PDHB EPO DLX6 KIR3DX1 DPYSL4 CBL PRPS1L1 PHF10 CENPS YJU2 SIGLEC8
CBFB PSMC3IP LTBP3 ARHGEF3 NPDC1 FZR1 MBOAT7 ZNF287 AIRE SNTB2 ADAM22 TFIP11 PAK3 GFM1 PAIP1 GCA TMEM109 RPH3A RMND5B LGALS9 TPSD1 ERP29 MAP2K7 IPPK MTNAP1
